Set: Microbiota Orchestrates Energy Cold GSE74157 2
Species: Mus musculus
Database: Enrichr library RNAseq Automatic GEO Signatures Mouse
Study: GSE74157
Set type: genes differentially expressed between conditions of a GEO RNA-seq study

Up-regulated or higher (250):
Appl2, Nnat, Gm29609, Wdr6, Psmg3, Ssh3, Gm10052, Atat1, BC024139, Dclk1, Usp16, Amer1, B3galt5, Dclk3, Map3k4, Fubp1, Palm, Gpr35, Celf5, Scd2, Zfp966, Papln, Gprc5c, Zdhhc19, Apol10b,
Psg16, Reg3a, Igkv2-109, Rdh16, Ifi47, Hnf4a, Vsig10, Gm5537, Ndst1, Tet3, Ap1ar, Sh3rf2, Strip2, Naaa, RP23-145I16.3, Hdac4, Tatdn2, Gm28661, Zap70, Hck, Uqcc1, Dnm1, Naip3, Gbp7, Reg3d,
Tmem92, Adamts15, Apol10a, Mob3c, Fam3c, Slc35f5, Thpo, Trim36, Or2m13, Naip5, Plcg2, Irgm1, Chac1, Ccdc93, Socs2, Cd6, Kitl, Card11, Cd38, Mmp15, Slc6a20a, Il13ra1, Dcps, Safb2, Ndor1,
Eml4, Tirap, Traf4, Clip2, Ncor1, Gm11545, Dapk2, Snph, Lep, Spns3, Exph5, Gm16223, Cpn2, Plec, Cobll1, Vwa5a, Efnb2, Fras1, AC182748.3, Gcnt4, Lck, Zbtb4, Bche, Ces2c, Apol7e,
Adat3, Ighv1-19, Gm11437, Lpar5, Acot6, Ccdc198, Ydjc, Fam220a, Sh3tc1, Hdac11, Ociad2, Cbl, Alox5ap, Pla2g4c, Camk1d, Lipg, Pgs1, H2-M2, Scin, Sh2d6, Slx4, Mims1, Ces2a, St3gal4, Pcnx3,
Glce, Tnip2, Apol11b, Ap5s1, Fyco1, Mpp4, Appl1, Fer1l4, Wdpcp, Slc36a1, Slc28a1, Fgf11, Tap1, Dusp12, Tcf3, Esrp2, Lratd2, Pex26, Fam107b, Dipk2a, Batf2, Itpka, C87977, Hrh1, Tifa,
Lrrc66, Zfc3h1, Arrdc4, Cd226, Ppfia1, Tbc1d31, Matk, Trim2, Atrn, Cd7, Ccnd1, C1qtnf12, Ciita, Fyb1, Rogdi, Dgkz, Naip6, Evi5l, Aqp3, Adnp, Fut2, Cxcl9, Egln3, Alpk1, Cyp2j6,
Paqr7, Dhx57, Lag3, Jak3, Lig4, E2f3, Tnfsf10, Mapkbp1, Nlrp6, Foxo6, Cep250, Lcmt1, Slco4a1, Gm43802, Cnpy1, Igkv12-89, Pcdh18, Epb41l1, Gtf3c1, 5830417I10Rik, Cd3g, Dtx3l, Gtf2ird1, Prr5l, Ces2b,
Evpl, Sema4g, Gm28437, Slc9a3, Zbtb26, Proz, Adipor2, Irf8, Gbp6, Tnfsf13b, Ttc16, Rtn4r, Pik3c2b, Tbx21, Ehf, Tlr3, Zfp704, Kcna3, Atp6-ps, Nsun4, Bcl2l2, Tmppe, Bsn, Mcoln2, Rbm12b2,
Shtn1, Cachd1, Adcy9, Ttc36, Zfp169, Me1, Igsf9, Gm4631, Cyp2j9, Irgm2, Zfp62, Gpd1l, Lpcat3, Acadl, Abcd2, Trim31, Mavs, Naip2, Rap2a, Phldb1, Avil, Itgad, Eef1akmt1, Rnf186, Ccl5

Down-regulated or lower (250):
1700109H08Rik, 2310061I04Rik, 9130230L23Rik, Acot7, Acy1, Adam15, Adprm, Adtrp, Ahsa2, Akr1b10, Akr1b7, Anapc16, Angptl4, Ankrd9, Apobec1, Arf6, Arrdc3, Atg2b, Atl2, Atp5mk, Atp6ap2, AW822252, B3glct, Bcar3, Bcl2l1,
Bcl7c, Bst1, Ca14, Cables1, Camk2b, Ccl24, Ccl6, Cd14, Cd163, Cdc37l1, Cdkn1a, Ceacam10, Cep85, CH25-588N10.2, Chd9, Cidec, Clint1, Cnbd2, Coq10a, Cotl1, Cox15, Cox5a, Cox6b2, Coxfa4, Cpm,
Ctsc, Ctsl, Cyp27a1, Cyp3a44, Dclre1b, Ddit4, Dgcr6, Dio1, Dipk1c, Dnaja1, Dynlrb1, Eaf2, Efhd2, Egln1, Ehd1, Lbp, Eif4ebp3, Eif6, Ell2, Epas1, Eps8l3, Etfbkmt, Ets2, Extl1, Fam133b,
Fam20a, Fam43a, Fchsd2, Fgd6, Fkbp5, Fmo1, Frat1, Fut4, Gadd45a, Gars1, Gcnt3, Glul, Gm10053, Gm13857, GM28048, GM43796, Gm7008, Gm7206, Gm9790, Gm9794, Gp1bb, Gpcpd1, Gprc5a, Gramd1b, Gskip,
Gstm5, Guca2b, Guk1, Herpud1, Hif3a, Higd1a, Hpgd, Hsd17b12, Dap, Iars2, Ifrd1, Igha, Ighv1-33, Ighv8-12, Igkc, Il10rb, Il17rd, Inpp4a, Inpp5b, Jchain, Kalrn, Kctd6, Kdm2b, Klf9, Klhl2,
Kmt5c, Kyat1, Lancl3, Lgmn, Lratd1, Ly6c1, Ly6m, Maff, Mapk6, Mcfd2, Me3, Miga1, Mmrn1, Msmo1, mt-Nd3, Mt1, Mt2, Myo1d, N4bp2l1, Ndufb6, Ndufc2, Ndufv2, Nr1i2, Nr6a1, Nrros,
Nt5e, Nus1, Oip5, Pakap, Paox, Pbx4, Pdcl3, Pdhb, Pdk4, Pdlim1, Pecam1, Pgm3, Pi4k2b, Pik3c2a, Pim3, Pkig, Plekhm3, Plk3, Plscr1, Plvap, Pmaip1, Pnpla2, Ppp1r16a, Prkx, Prodh,
Prss30, Psma6, Ptgr1, Qsox1, Rab30, Rab3ip, Rab43, Rapgef2, Retreg1, Rflnb, Rhob, Rhoq, Rhou, Rnf103, Rnf128, Robo4, Rrm2, Rwdd2a, S100a10, S100a11, Sec61g, Sec61g-ps2, Serinc3, Sesn1, Sh3bgrl3,
Slc17a4, Slc19a1, Slc25a33, Slc30a2, Slc30a4, Slc46a3, Slc7a15, Slco3a1, Smad4, Smagp, Smpdl3b, Snx20, Spata7, Sra1, Srd5a2, Srsf4, St3gal6, Stim2, Stk10, Sult1a1, Sult1d1, Tbcb, Tbl1xr1, Tent5c, Tfcp2l1,
Tgfbi, Tinagl1, Tle1, Tmc7, Tmem229b, Tmem37, Tmem41a, Tmem41b, Tnip1, Trp53inp1, Trp53inp2, Tsg101, Txnl1, Ubald2, Ube2e3, Ugcg, Usp35, Usp37, Vwa1, Ypel5, Zbtb16, Zfand2a, Zfp386, Zfp410, Zfp622
